Gene set: GSE131649 4 V 9 HEMIN HUMAN
Species: Homo sapiens
Database: Enrichr library RummaGEO DrugPerturbations 2025
Study: GSE131649
Set type: genes differentially expressed after treatment with a drug or compound
Resource: https://rummageo.com/

Up-regulated or higher (1251):
AAK1, ABCA9, ABCC2, ABCC3, ABCC9, ABHD17A, ABHD4, ABRAXAS2, ACBD3, ACER3, ACOT13, ACTR10, ACTR3C, ADAM17, ADAM20, ADCY10, ADGRD1, ADGRF4, ADGRV1, ADRM1, AFAP1, AFTPH, AHI1, AHNAK, AIM2,
AKAP10, AKAP9, AKR1B10, AKR1C1, AKR1C2, AKR1C3, AKR1E2, AKT1S1, ALDH18A1, ALG11, ALG2, ALKBH6, ALOX5AP, ALYREF, AMPD2, AMPD3, ANGPTL7, ANK3, ANKH, ANKHD1, ANKIB1, ANKRD17, ANKRD34A, ANKRD49, ANKRD52,
ANKRD55, ANKRD61, ANKZF1, ANO6, ANXA5, AOC2, AP1G1, AP5M1, APAF1, APBA1, APBA3, APOH, APOL1, APOL2, APPBP2, ARAP3, ARCN1, ARF4, ARFGAP1, ARFGAP3, ARFIP2, ARHGAP21, ARHGAP26, ARHGAP9, ARID3B,
ARID5B, ARIH1, ARL14EPL, ARL2BP, ARL5B, ARMC5, ARMC7, ARMCX3, ARRDC3, ASAP2, ASF1A, ASPH, ASPM, ATG101, ATG3, ATG9A, ATM, ATN1, ATP10D, ATP11B, ATP6V0A1, ATP6V0A2, ATP6V1D, B3GNT8, B4GALNT1,
BABAM1, BAD, BAG1, BAG3, BBOF1, BCAS2, BCCIP, BCL11B, BCL2A1, BCL2L2-PABPN1, BCL9L, BCLAF1, BECN1, BEND6, BET1, BET1L, BFSP1, BIN1, BIRC2, BIRC6, BKGD, BLOC1S3, BLTP1, BLTP3B, BLZF1,
BOLA2-SMG1P6, BORA, BRD1, BRD8, BRF2, BROX, BRPF3, BRWD1, BTG3, C10orf53, C13orf42, C1D, C1S, C2CD2, C2CD3, C3AR1, C5orf34, C6orf52, C6orf62, C9orf43, CAB39L, CAND1, CAPN2, CAPN7, CARD8,
CASC3, CASS4, CASTOR2, CAV1, CBX5, CCDC158, CCDC181, CCDC186, CCDC40, CCDC62, CCDC7, CCDC77, CCDC82, CCDC88A, CCDC9, CCL2, CCL26, CCL27, CCND3, CCNJ, CCNYL1, CD27, CD84, CDC23, CDC26,
CDC42BPA, CDH19, CDK11B, CDK12, CDK16, CDK20, CDKN2AIP, CDR2, CEMP1, CENPO, CENPV, CEP152, CEP290, CEP350, CEP43, CEP44, CEP85, CES1, CFAP251, CFLAR, CHD3, CHD9, CHI3L1, CHMP5, CHORDC1,
CHPF2, CHRM2, CHUK, CIB1, CIMAP1A, CKS2, CLDN12, CLDND2, CLEC18A, CLEC1B, CLOCK, CLSTN1, CLTC, CNNM1, CNPY2, CNTNAP4, COBLL1, COG1, COG3, COL5A1, COL9A1, COPA, COPB1, COPB2, COPE,
COPG1, COPS5, CREB3L3, CREB3L4, CREB5, CREM, CRIM1, CRISP3, CRKL, CRLS1, CRYBG1, CSMD1, CSNK2A3, CSTF3, CTSD, CTSL, CTXND2, CUEDC1, CXCL3, CXCL8, CXXC1, CYB561, CYB5D1, CYP27B1, CYP3A5,
DAD1, DAPP1, DCAF10, DCAF5, DCTN5, DCUN1D3, DDX18, DDX46, DDX51, DEDD2, DENND10, DENND2B, DESI2, DGKI, DHDDS, DHRS9, DHX15, DHX16, DHX38, DIS3, DMD, DMXL1, DNAAF8, DNAH14, DNAI2,
DNAJA4, DNAJB2, DNAJB4, DNAJC2, DNAJC21, DNAJC25, DNASE1, DNTTIP2, DPP9, DRC9, DRG2, DSCAM, DST, DUSP13A, DUSP15, DXO, DYNC1H1, DYNC1LI2, DYNLT2B, DZIP3, ECM1, EDC4, EDEM3, EDRF1, EEF1AKMT4,
EFHB, EGF, EIF1AD, EIF2B4, EIF4E2, EIF5, ELK4, ELL2, ELP4, ELP5, EMC3, EME1, EMSY, ENPP3, ENTPD4, ENTPD7, EPB41L4B, ERAL1, ERCC3, ERCC5, ERCC6L2, ERI1, ERI2, ERLEC1, ESS2,
ETNK1, EVI2B, EXOC8, EYA3, F2RL2, FAF2, FAM114A1, FAM13B, FAM167B, FAM168B, FAM177A1, FAM177B, FAM219A, FAM8A1, FAM9C, FAN1, FASTKD5, FBLL1, FBXL13, FBXO22, FBXO30, FBXO36, FCF1, FCHSD1, FEM1C,
FGD6, FGF9, FGR, FILIP1L, FIRRM, FKBP14, FKTN, FNTA, FOXC2, FOXO4, FRK, FTH1, FTL, FTO, FXR2, FYB1, FYRD1, G0S2, GABARAPL1, GABRR2, GAPDHS, GAS2L1, GBP2, GCLM, GCN1,
GDAP2, GDI1, GGCX, GGT5, GHRL, GIT2, GK5, GLG1, GLI3, GLIPR1, GLRX, GMEB1, GMPPB, GNAL, GNG13, GOLGA2, GOLGA3, GOLGA4, GOLGA8B, GOLGB1, GOLT1B, GOPC, GORASP2, GOSR1, GOSR2,
GPANK1, GPAT3, GPATCH2L, GPATCH3, GPC1, GPKOW, GPN2, GPNMB, GPR107, GPR180, GPR55, GPR75-ASB3, GREB1, GRIN2D, GSR, GSTM4, GSTO1, GTF2E2, GTF3C1, GUCA1B, GXYLT1, HACD3, HAMP, HBD, HBE1,
HBG1, HBG2, HBZ, HCFC1, HCN2, HDAC1, HDAC3, HDAC4, HEATR5A, HERC4, HGS, HGSNAT, HID1, HIF1AN, HINFP, HIPK1, HIPK2, HIPK3, HIVEP1, HJURP, HLX, HM13, HMCN1, HMGXB3, HMOX1,
HPGD, HPS5, HS3ST3A1, HSPA14, HSPB8, HTATIP2, HTRA3, HUS1, HUWE1, HYAL3, HYCC2, IDE, IDS, IER3IP1, IER5, IFIT3, IFT122, IFT20, IL15, IL18BP, IL1B, IL31, IL6ST, ILK, ILRUN,
INSL4, IPO13, IRAK3, IRGQ, ISG20, ITCH, ITGAV, ITGB5, ITLN1, ITPKC, ITPRID2, IVD, JAKMIP3, JKAMP, JMJD6, JOSD1, JOSD2, JPH3, JRKL, KBTBD8, KCMF1, KCNA2, KCNE3, KCNN4, KCTD9,
KDELR2, KDELR3, KDM2A, KDR, KIAA0319, KIF13A, KLC4, KLHDC10, KLHL21, KLHL4, KLHL42, KMT2C, KMT2D, KPNA6, KRT10, KYAT1, KYNU, LAMB3, LAMC1, LARP1B, LARP4, LASP1, LCA5, LCOR, LCORL,
LEMD2, LIN37, LIPH, LMAN1, LNP1, LNX1, LPAR6, LPCAT2, LPGAT1, LPIN2, LPXN, LRP12, LRR1, LRRC57, LRRC59, LRRC8A, LRRC8B, LSM1, LSMEM1, LTN1, LYSMD3, LYVE1, LZTS1, MADD, MAFG,
MAG, MAGED2, MAGEH1, MAGOHB, MANBAL, MAP3K13, MAP3K7, MAP4K3, MAP7, MAPK10, MAPK13, MAPKAPK5, MAST2, MBD1, MBOAT7, MCEE, MCL1, MCM3AP, MCM5, MCTS1, MDC1, MED10, MED13, MED15, MED23,
MED25, MED8, MEF2D, MEP1B, METAP1, METTL25B, METTL4, MFAP3, MGAM2, MGARP, MGAT4C, MGST1, MIA3, MINAR1, MIPEP, MKLN1, MLKL, MLLT11, MOGS, MON2, MORC2, MORF4L2, MRPL13, MRPL37, MRPL46,
MRPL47, MRPL49, MRPL52, MSL1, MSS51, MTBP, MTMR14, MTRF1L, MTX1, MUSK, MYEOV, MYO5A, MYO9B, MYOM1, MYT1, NAA25, NAPG, NAT8, NBPF10, NBPF14, NBPF20, NBPF6, NCAM1, NCKAP1, NDEL1,
NDRG2, NDUFAB1, NDUFAF1, NDUFAF5, NECAP1, NEFM, NES, NF1, NF2, NFKBID, NFKBIE, NFX1, NFXL1, NFYB, NHLRC2, NINJ1, NLN, NLRP1, NLRP4, NMNAT1, NOL6, NOMO3, NOTCH2NLB, NOVA1, NPC1,
NPIPB11, NPLOC4, NPRL3, NQO1, NQO2, NR0B1, NR2C2, NRBP1, NRCAM, NRDC, NRIP3, NSRP1, NSUN3, NT5DC2, NTN1, NUDT16, NUFIP2, NUMBL, NUP153, NUP214, NUP43, NUP62, NUTM2G, NYAP1, OAS1,
OAZ2, ODR4, OR2A4, OR51D1, OR51M1, OR5A1, OR5A2, ORC3, OSBP, OSBPL2, OSER1, OSGIN1, OTULIN, OTULINL, OVCH1, P3H1, P3H3, PABPC1L2A, PANX2, PAQR3, PARD6G, PBX1, PCDHB16, PCMT1, PCSK6,
PCYT1A, PDLIM4, PDLIM5, PDXDC1, PEA15, PEAK1, PELI2, PELO, PELP1, PEX12, PFN2, PGM3, PHACTR4, PHF1, PHF12, PHF20L1, PHF8, PHIP, PHKA1, PHLDA1, PHTF1, PHTF2, PI16, PI4KB, PIAS3,
PIK3C2A, PIK3CA, PIK3R3, PIKFYVE, PIM2, PIR, PITHD1, PKM, PLB1, PLD3, PLEK, PLEKHA3, PLEKHM1, PLEKHM3, PLEKHO1, PLIN2, PLPBP, PLPP3, PLPPR2, PLPPR3, PMF1-BGLAP, PMM2, PODNL1, PODXL, POFUT2,
POLDIP3, POLR2C, POLR3A, POM121, POM121C, POMZP3, POPDC3, PPARD, PPM1K, PPP1R11, PPP1R15B, PPP1R18, PPP2R1B, PPP2R2D, PPP4R3A, PPP4R3B, PRDM4, PRDM6, PRDX1, PRICKLE1, PRKCA, PRKCB, PRKRIP1, PROC, PRPF3,
PRPF4, PRR14L, PRRC1, PRRC2B, PRRG3, PSG11, PSG8, PSMA1, PSMA3, PSMA5, PSMB6, PSMC2, PSMC3, PSMC4, PSMC6, PSMD1, PSMD11, PSMD12, PSMD14, PSMD2, PSMD3, PSMD6, PSME4, PTAR1, PTGER4,
PTGES2, PTGR1, PTOV1, PTPRN, PTRH2, PURB, PXK, RAB12, RAB18, RAB3C, RAB40AL, RAB5A, RABGAP1L, RAD23A, RANBP2, RANBP6, RANBP9, RAPGEF3, RARS1, RARS2, RAX, RB1CC1, RBAK-RBAKDN, RBBP5, RBM12B,
RBM15, RBM42, RBSN, RC3H2, RCN3, RDH8, RECQL, REEP1, REEP5, RER1, RFTN1, RGPD2, RHBDD3, RHBDF1, RIC8A, RICTOR, RIDA, RIMBP2, RINT1, RLIM, RMC1, RNASEH1, RNASEL, RNF10, RNF103,
RNF150, RNF213, RNF216, RNF24, RNF40, RNFT2, RNPC3, RO60, RPGRIP1L, RPS6KC1, RSPO1, RSPRY1, RTTN, RUBCN, RWDD2A, S100A10, S100Z, S1PR1, SACM1L, SACS, SAMD8, SAP18, SAR1B, SAT2, SCAF1,
SCAND3, SCFD1, SCGB2B2, SCYL1, SEC13, SEC16A, SEC22A, SEC22B, SEC23A, SEC23IP, SEC24A, SEC24C, SEC24D, SEC31A, SEC61A1, SEC61B, SEC61G, SECISBP2L, SEL1L3, SELENOM, SENP5, SERINC1, SERPINE1, SERPINI1, SESN3,
SETD1B, SF3B1, SF3B4, SFRP2, SFXN5, SGK1, SGSM3, SH2D3C, SH3BGRL3, SH3BP1, SH3GLB1, SHC1, SHISA4, SHOX2, SHPRH, SHTN1, SIGLEC10, SIGLEC9, SIK2, SIKE1, SIX4, SLC10A7, SLC12A8, SLC17A3, SLC17A5,
SLC17A8, SLC22A5, SLC23A3, SLC24A4, SLC25A28, SLC25A44, SLC2A12, SLC30A5, SLC30A7, SLC35A2, SLC35B3, SLC35E1, SLC35F5, SLC35G2, SLC36A4, SLC37A3, SLC38A1, SLC38A12, SLC38A3, SLC39A1, SLC39A13, SLC39A6, SLC39A7, SLC3A2, SLC40A1,
SLC41A2, SLC45A3, SLC48A1, SLC4A1AP, SLC6A12, SLC7A11, SLC7A13, SLC7A6, SLC7A6OS, SLC9B2, SLC9D1, SLCO1B1, SMC4, SMC5, SMCHD1, SMCR8, SNORC, SNRNP48, SNX19, SNX21, SNX29, SNX31, SOCS1, SOCS4, SOCS5,
SORT1, SOX6, SPAG9, SPDYA, SPEF1, SPEF2, SPMIP9, SPOPL, SPRYD3, SPTA1, SPTY2D1, SQSTM1, SRCAP, SRGN, SRP19, SRP54, SRP68, SRPRA, SRPRB, SRRM5, SRRT, SRSF3, SRXN1, SSH1, SSH2,
SSR1, ST6GALNAC3, ST8SIA2, STAC3, STAM, STIL, STK35, STON2, STS, STX5, STXBP5, SUCO, SURF4, SWI5, SYNJ1, SYNJ2, SYNPO, SYT12, SYVN1, TADA2B, TAF13, TAF1A, TAFA2, TANC2, TANGO2,
TANK, TAOK1, TAPBP, TARM1, TASOR2, TBC1D10B, TBC1D15, TBC1D23, TBC1D7, TBK1, TBL2, TBX19, TBXAS1, TCTA, TDP2, TENT4A, TEX14, TEX30, TEX54, TFE3, TFG, TFPI, TGM3, THUMPD3, TIAM2,
TIMM10B, TIMP1, TLE4, TLK1, TLR6, TM2D3, TM4SF19, TMED2, TMED7-TICAM2, TMEM156, TMEM158, TMEM167B, TMEM181, TMEM208, TMEM214, TMEM242, TMEM243, TMEM245, TMEM25, TMEM263, TMEM39A, TMEM81, TMF1, TNF, TNFAIP8L2-SCNM1,
TNFRSF1A, TNIP2, TNKS, TNPO1, TNRC6B, TOM1, TOP3A, TOPBP1, TOR1AIP2, TP53BP1, TRAF6, TRAFD1, TRAPPC8, TRIM22, TRIM3, TRIM38, TRIM39, TRIM55, TRIO, TRIP11, TRIP4, TRMT6, TRPA1, TRPS1, TRRAP,
TSC22D1, TSC22D4, TSLIG3A, TSPAN1, TSPYL2, TSR2, TTC3, TTC38, TTC7A, TTF1, TUBB2A, TUBD1, TUBGCP4, TUG1, TULP3, TUT7, TVP23B, TVP23C-CDRT4, TWF1, TXK, TXLNA, TXN2, TXNDC15, TXNRD1, UAP1,
UBE2A, UBE2H, UBE2J2, UBE2M, UBE2O, UBE4B, UBFD1, UBL4A, UBL5, UBN1, UBN2, UBQLN2, UBR1, UBR4, UBXN4, UFD1, UFM1, UGT2B11, UHMK1, UNC119B, UNC45A, UNKL, UPP1, USP11, USP12,
USP34, USP39, USP53, UTP11, VCPIP1, VCPKMT, VDAC2, VMP1, VPS13B, VPS45, VPS53, VPS9D1, VSIG10L, WBP1L, WDCP, WDR26, WDR37, WDR53, WDR73, WHAMM, WNK1, WRAP53, XAGE1A, XKR3, XPNPEP3,
XRCC4, XRRA1, XYLB, YES1, YIPF2, YIPF5, YIPF6, YME1L1, YOD1, YPEL3, YTHDF3, YY1AP1, ZBED6, ZBTB34, ZBTB35, ZBTB38, ZBTB41, ZBTB7A, ZBTB7B, ZC3H11A, ZC3HAV1, ZDHHC6, ZER1, ZFP37, ZFPM2,
ZFR, ZFYVE16, ZKSCAN4, ZMPSTE24, ZMYM4, ZNF106, ZNF121, ZNF142, ZNF143, ZNF175, ZNF274, ZNF280A, ZNF280B, ZNF280C, ZNF3, ZNF384, ZNF404, ZNF417, ZNF432, ZNF460, ZNF470-DT, ZNF518A, ZNF547, ZNF550, ZNF587,
ZNF615, ZNF622, ZNF652, ZNF674, ZNF697, ZNF705D, ZNF746, ZNF761, ZNF766, ZNF791, ZNF800, ZNF805, ZNF81, ZNF814, ZNF823, ZNF841, ZNF845, ZNF850, ZNF862, ZNF92, ZSCAN12, ZSCAN29, ZSWIM8, ZUP1, ZWILCH,
ZZEF1

Down-regulated or lower (777):
PCBP4, NOTUM, LSR, SUPT3H, PLEKHA5, TUBB4A, PIK3CB, PNPT1, CACNB3, FOXP1, ITPKA, RCAN1, NLE1, FGFR4, MBLAC2, KLHDC7B, POLD4, HSPA5, MTHFR, MS4A3, PUS7, ALDH5A1, UNC5B, FSAF1, LEPROT,
TMPRSS4, TNFAIP3, SEPTIN8, NPAS1, MUC1, L1CAM, AHSP, IL2RG, TRIM7, HPN, IFITM3, TAMALIN, PINX1, FLYWCH2, DNPH1, IL2RB, AKAP1, ABCB10, PACSIN3, RPS20, APOE, RRAS, IFITM2, NANOS3, SLC68A1,
HYCC1, SERPINB6, C1orf167, SELENBP1, ARFGAP2, PEX7, GYG2, DEAF1, ETV4, TBCD, LTBP4, EPHX2, SRPK2, DECR2, TOM1L1, TFCP2, HOMEZ, KCNN4, GAA, TGM1, DTWD2, GCSH, PNPO, MACROD1, IRS1,
ERO1B, FXR1, TRAP1, EPS8L2, LMNB1, UTP14A, ARL2, SLC52A3, SETD6, ICAM4, MYO1D, COMMD3-BMI1, C1orf35, TRIM65, STAG2, RPS15, ACD, ITGA2B, RBCK1, QSOX2, PRSS2, EGFL7, PLAC1, EXOSC6, GSTK1,
ATP1B2, POLA1, NT5C, EHMT1, RRP9, CMTM3, REEP2, TMEM41B, SCRN2, TAF15, DEUP1, PRSS21, AGRN, GAMT, DDIT4, SYNE3, PABIR3, MFSD2B, NPM3, ERBB2, PEPD, WDR11, SIN3A, EPOR, EFNA1,
NIFK, RPL14, RNF103-CHMP3, PAFAH2, DHRS4, RPL36, ZNF649, NR1D2, CUX1, RALA, HSPBP1, ATP2A3, PGAP3, RPS19, PCED1B, MAGI3, OXA1L, HMGN1, ETHE1, IFI30, ITPA, PACSIN1, H4C15, THG1L, ST8SIA6,
PTPMT1, TCF7, TMEM161A, NOP56, ASPNAT, NEMP1, GLUL, ADGRL1, RPS28, TNFSF9, PTP4A1, RPL37A, XPO5, PHETA1, H3C7, SLC12A7, CNN1, CYFIP1, SERINC4, CRTC1, INPP5D, FGFR3, DNASE1L1, C11orf24, XPC,
NEBL, P2RX4, ING3, SMIM1, PIKFYVE, TMEM256, MMACHC, NAV1, ORAI3, RMDN1, C1RL, DKC1, MICAL2, RFXANK, SUCLG2, SETX, NIN, RPS6, ST6GALNAC1, JADE1, HDAC11, RPF1, RCOR2, CHCHD5, PRXL2B,
ERICH2, NDUFB10, SPRR2D, RPL36A, BCKDK, CYFIP2, FUOM, SLC38A5, HYKK, LHX6, SEC14L3, BTBD2, ADSS2, PYGB, FAM171A1, BOLA3, MYO16, SLC22A31, BTN2A2, LHPP, RPS27, HNRNPD, MPZL2, NTRK1, KCNQ4,
CST3, NSMF, HRNR, FIS1, MTMR4, CYP26B1, PHYH, KCNJ11, CPZ, LAP3, TRIM45, MEGF6, TSPAN4, HKDC1, PKP3, SLC37A4, U2SURP, DNMT3B, KIT, TCN1, ADTRP, MYO15B, NAA40, BCAT2, PRR7,
FARSA, CRELD2, SELENON, HSPD1, CDC42, LCN12, SNX9, SDC3, PCOLCE, MRRF, DSG2, AMOTL1, ZC3H7A, RPL7, BBC3, C11orf21, LYRM9, TRIP10, GTPBP8, FBXO6, LY6E, TMEM63B, SORBS3, GSTZ1, PDCD5,
PLTP, RPL13A, PPM1J, EXOC3L2, F12, PSD4, HSD17B8, CENPU, ACAD11, PLSCR3, USP6NL, WDR48, SIGMAR1, ENG, AGTRAP, SPOUT1, ARHGAP4, PCK2, NLRP6, NCKAP5L, ACTN4, VANGL2, ADA, TP73, ALKBH2,
TIGD2, DEGS2, MKNK1, ULK3, HSPA9, RPL28, CAND2, TNFRSF8, CRYBG2, ARHGAP22, BCKDHB, GFUS, CDKN1C, OSBPL5, ISYNA1, SMPDL3B, QTGAL, CCDC106, RNPS1, BCL7A, PPP1R16B, RPLP1, ACRBP, PPOX, NRM,
COMTD1, TTLL12, ACAD10, PDIK1L, TRIM67, GAREM2, ANPEP, CD320, RPS2, ADSS1, PALM, WSB1, BOK, CCDC169-SOHLH2, ARRDC1, EXOC3L1, CTC1, ECHDC3, AIMP2, RENBP, CIRBP, SCN4A, HGH1, SUMF1, ARHGAP18,
HSPG2, SLC25A10, RPL35A, MIF4GD, APOBEC3D, ENSA, PDIA4, COA1, AEBP1, FBL, DNMT3A, DENND6B, PON2, PTK7, DDIT3, COA7, RCBTB1, HSD3B7, ACOT7, TLCD2, TCF12, GATD3, GTF2IRD1, NUP210, INF2,
RASGRP2, PIGV, PARD3, REEP6, HTR1F, PPM1N, CRAT, C10orf105, LAMP3, STAT3, ANKRD33B, MED28, CCDC144A, PCSK9, EHHADH, EXOSC2, TMEM141, CBX4, ATP13A2, COLEC11, ABHD15, STK10, INTS9, USP2, COPG2,
NAPRT, FER, CNRIP1, CORO1B, FBXO42, PHF7, CABLES2, ZNF429, FBF1, YEATS4, TGIF2, APRT, NCOA3, DYNC2I2, SPAG4, EHD2, ALOX5, RPIA, FN3K, CCDC112, MAPK8, PRKCSH, PET117, TRIOBP, FBXO31,
TUBAL3, PTPRB, RSL24D1, GBGT1, CERS4, OBSL1, FKBP10, COX6B2, MNX1, LEF1, CHMP6, MXRA8, EZH2, TRIM10, ACY1, ZNF76, GPD1L, SAMD13, ATIC, LDLRAD3, NICOL1, CDK17, P2RX7, FOXP4, MTERF2,
VPS51, GTPBP2, TFR2, P3H4, FPGS, POLD2, SLC25A6, TRAPPC6A, PIH1D1, CC2D2A, TMEM107, EEF2K, FNDC10, HAGHL, ZNF467, VPS52, KCNG1, RPS29, CHST3, MATK, IARS1, MRTO4, IFT38, RTL8A, F2RL3,
DHX35, EML2, TTC31, VIL1, TCEA1, SARS2, GRIK5, CARMIL2, CCDC116, CCDC71, IGSF3, SHARPIN, LZTS1, KISS1R, PRNP, ADAMTSL4, ZNF428, PKLR, DCXR, RPS12, MRM1, ISOC2, PCED1A, FANCE, GALK1,
HNRNPA1, GRAMD4, EMD, PACS2, USP22, CTSH, CCNB1IP1, EIF1AX, SLC7A5, RGS12, MFSD12, OR2AT4, DBN1, SLC33A2, CCDC85B, NFIX, RRS1, SLC44A2, NOC2L, TOP1MT, DES, JUP, MDK, TSPAN32, CFDP1,
ATP5F1D, TMEM26, IL20RB, PYCARD, INHA, GMDS, APEH, IGSF8, LDHD, LOC102724560, ACOT9, PTGDS, APH1B, WDR59, HIP1, ACADM, GAD1, PPDPF, RNASEH1, PHLDB3, AK7, NCS1, MYO3B, MUC4, OBSCN,
PICALM, ATF5, GRIA1, TBC1D10C, VIPR2, SMARCC1, TESC, TMEM50B, PGLS, MRC2, AXL, RILPL1, SVEP1, CAMSAP3, STX17, SERPINB1, NCAPG, PLEKHG4, RNF44, PYCR2, TJP3, SOAT1, AKNA, HNRNPU, H2BC4,
SERPINB9, SH2D3C, ARHGEF2, BMX, FAR1, HNRNPL, ANKRD27, H2AC11, CYP2S1, VHL, DDTL, SLC16A5, MUC3B, GDF15, PHB2, CAMKMT, RBP5, IL16, TM7SF2, WDR25, KREMEN1, RGS3, MAN1C1, HS6ST1, TNNI3,
NUDT4, TRPV6, CASP8, ASAP3, NMU, PTBP1, CLN6, RIPOR3, PLXNB2, SLC2A4, EMC10, SEMA6B, DHX9, DNAJC5, KLF13, ZRANB2, ESYT1, BCAM, DNAJC12, PFKL, TSTD1, DHTKD1, COLGALT2, BLOC1S1, ITGB7,
NECTIN2, B3GNT2, LARGE2, RPLP2, PALS2, SYCE2, PLCD1, METRNL, PRSS57, IFT70B, RNF214, ZDHHC2, THEMIS2, VSIR, KCNE2, SNX5, IFITM1, HYAL2, IGF2BP2, RAB11FIP1, CNKSR3, IL32, UNC13A, IPO4, CREB3L4,
WDR31, APOBEC3G, DNAJB11, ERCC2, PLP2, IMPDH2, PIK3C2B, HHEX, TEAD4, ROGDI, SMPD2, TFDP2, AIF1L, USP3, TMEM129, OGFOD3, DUS3L, CCDC8, KRT19, RAB3IL1, RNASEH2B, DLK1, SMARCB1, GTPBP6, SLC29A3,
FAM178B, CD37, CFI, SYCP2L, CDK9, ALDH4A1, ZNF706, DDX56, HID1, HIVEP2, LRP5, COL15A1, LONP1, PNPLA5, EPN2, TANGO6, WDR35, PRKX, ITGB4, TMC6, DIRAS3, CARM1, TMCO6, BRME1, TMEM52,
UVRAG, FDXR, RHBDF2, MAP4K4, PDSS1, ZNF691, MTHFD1, TMEM185B, MAP7D3, ERBB3, SAMHD1, SLC35F6, SHMT1, LYRM7, SLC25A3, COG4, SLC5A6, PTPRS, EXOC3L4, NR2F2, MCUB, ACACB, RWDD2B, RGS10, SH2D2A,
AQP10, GPAA1, GPSM1, CEP164, ZNF648, PYDC1, RAD9A, TBC1D14, TELO2, STEAP3, EEF1A2, AMHR2, MOCS1, ENTHD1, WDR77, ZNF395, ITGAM, DIPK1B, TESMIN, ZNF784, PRSS16, THADA, SCARF2, ZDHHC19, CYB5R5,
EMID1, BOP1, CDC42SE1, ABCC10, MYCL, ADGRA2, HSP90B1, ADD3, PMP22, GATA5, DOK2, PLPPR3, PTP4A3, SESN2, NDUFS7, FSTL3, RPL26, USH1G, CLDN5, RBFA, GRAMD1A, USP54, RRP7A, CLCNKB, TNFRSF6B,
PROB1, PAFAH1B3
